FOXA1 (DataSet_01_105)
Homo sapiens, KnockTF

Method: differential expression after knockdown or knockout of a transcription factor or cofactor; direction is not given

Most changed genes, in the source's order (500):
ALB, SLC45A3, ANG, HLA-DMB, CSRP2, RNASE4, PAPSS1, SCD, COLEC12, SPDEF, PTPRB, ASB9, NKX3-1, IGFBP3, MYADM, SELENBP1, BLVRA, FOXA1, PBK, ELAPOR1, INSIG1, HLA-DQB1, KBTBD11, PDK4, CNTNAP2,
CREB3L4, NMU, GPR37, MARCKS, SGCE, EPDR1, STOM, EBP, ECT2, NETO2, TRIP13, RPL39L, TARP, TSPAN8, ACSL3, SCGN, CHPT1, NEMP1, RAD51AP1, S100A10, HBA2, HBA1, CDKN3, HEBP2, CEP55,
MELK, LMNB1, LDLR, TYMS, AKR1C3, CCNA2, ACAT2, POLE2, SLC1A5, CDC20, ASF1B, LAPTM4B, NELL2, TMEM237, ANLN, LXN, HMMR, TMEM14A, TMEFF2, H2AX, CYP2C8, GMNN, LOC145837, KIFC1, RANBP1,
FGFR3, ATP6V1G1, PRPH, CKS1B, YOD1, PON1, YBX1, TSPAN13, SLC39A6, CCNB2, RFC4, MAPRE1, CDCA5, CENPK, MCM6, DPYSL2, CCNE2, TUBB, MOB4, MTHFD2, PRDX3, ETFA, EFEMP1, NET1, HPGD,
ALG8, PRIM1, PMEPA1, YWHAQ, DLGAP5, SNORD16, AURKB, PCMT1, NCAPG, HSPE1, PSAT1, TMEM209, TPX2, CFD, GINS2, PKMYT1, PGAM1, GMPS, XRCC5, RNY4, MCM10, MT1G, CDK2, PLOD2, MGC87042,
PPT1, LARP7, UBE2C, CEBPG, SEMA6A, PTTG3P, HSPB6, YBX2, TK1, TMEM123, UBE2T, LOC81691, GRM8, GGCT, KIF14, BUB1, ST3GAL1, MDC1, LCP1, MTERF3, TROAP, DNAJC9, APIP, MCM4, SCIN,
HLTF, COQ3, STT3B, NT5DC2, CKAP2L, NUSAP1, MPC2, HNRNPR, ALPL, PTTG1, PRPS1, CKLF, OIP5, DBI, DDX21, AP3S1, CKS2, CENPV, TMEM126A, STT3A, RWDD2A, MRPL41, SPCS2, BIRC5, CMBL,
CD320, DUT, ATAD2, STEAP1, LACTB2, FBXO5, CNN3, NDUFA9, SLC29A1, SPC24, UBL3, HMGCS1, LOC401397, SPDL1, CDCA7, ISOC1, PCBP1, SACK1D, TOR3A, CEP135, UQCRB, GTF3C6, XBP1, SHTN1, CENPU,
AURKA, LYAR, UHRF1, CNOT7, MMD, MRPS35, CALD1, SREBF1, NCAPD2, PCNA, CHEK1, FEN1, NDUFB9, LYSMD2, RDX, GGH, TPI1, AASDHPPT, RAP2A, NIPA2, ARFGEF3, STARD3NL, THOC1, HMGN2, RNASEH2A,
NEK2, HNRNPA0, PXMP2, SLC39A8, NUDT1, LSM2, GPM6A, GHITM, HNRNPH1, TRMT5, CCT2, FLJ43681, ETFRF1, SERBP1, NDUFA6, CROT, MCM2, PERP, TTK, LOC729082, TIMELESS, MRPL20, COX20, SPCS3, RBM14,
HDDC2, ANXA5, KPNA4, TMED2, CDC7, TUBA1C, POLQ, SQLE, RABEP1, CTDSPL, PIGM, CDCA2, PLA2G3, SLC38A1, ZNF511, RMI1, TMED5, UTP11, HSPH1, GTF2H5, COBL, NUP107, XPO1, VBP1, BMI1,
MARCKSL1, POLE4, BTF3L4, RSRC1, NCAPG2, POLE3, BCL6, DPYSL3, ZWILCH, NUP160, CPD, CMTM6, SPINK1, H4C3, MRPL36, ASNSD1, GINS3, ATPAF1, PRC1, HJURP, SCOC, FIGNL1, LIN9, ZMPSTE24, ASPM,
PHGDH, DEK, OXCT1, LSM4, MLH1, CKAP2, RRM2, IDI1, STIL, UCHL5, SKA1, POGLUT3, KNTC1, ECI2, TMED6, DHCR24, BRIX1, CREB3L2, HMGN1, RAB8A, ENOPH1, PNPO, RAP1GAP, C5, TMX1,
UBA5, TBC1D31, RDH11, MAPK6, HSBP1, CHCHD4, DSG2, ABCB10, LAGE3, SLC27A2, TOP2A, SFXN1, MCUB, FANCD2, RFC5, FAM110B, MORF4L2, SNX5, IMPA2, SIVA1, HNRNPH3, BTG3, IL17RB, LMNB2, SSR1,
DDX18, MAD2L1, MGST2, RUSC1, HMGCR, TOMM70, ODC1, CEP152, BCCIP, ELOVL6, ILF2, SOX9, NFU1, CCT6A, LEPROTL1, BCL2L12, HLX, DHX36, MAGEA1, TMEM144, NDC80, ENSA, DUSP12, PSMA3, MRPS24,
TOMM5, ARL2, ING2, SIPA1L2, CTNNAL1, FAM120AOS, ZMYM1, MRPL51, BANF1, RAD51C, E2F7, CENPM, GLA, MAD2L2, HNRNPK, TSKU, WDR72, CHAF1B, HMGB2, ATP6V0A2, MORF4L1, NLGN1, DDC, RNF144B, SNRPB,
LRATD2, MRPL16, NDFIP2, GTF2A2, CISD2, TAP1, SKIC8, RNF103, ADM2, PIMREG, HNRNPAB, CBX5, HES4, DLAT, PSMB2, SLC35E3, CALU, RXYLT1, EGR1, SMC4, LOC93622, PTMS, POLR2G, CACYBP, SLC44A1,
HPS3, SKP2, EEF1E1, MCM7, RPRML, LSM3, EXOSC2, USO1, PHPT1, SRPRB, CRLS1, EPCAM, SELENOP, UBA3, IDH1, LOC653566, DHRS2, DPM1, FANCG, MDH1, F12, ATP23, PDCL3, ZNF680, DENND10,
E2F2, LOC100130932, ALG6, FAR1, RPL29, KIF5B, DNAJC22, MYNN, BTBD1, ZIC2, MIX23, RRP15, NDUFB6, LMBRD1, MED4, CALM1, ZBED5, SYTL2, PRICKLE4, MRPL18, ATP5PB, MRPL39, DLEU1, RPA2, GPSM2,
C1QBP, ERRFI1, WEE1, TXNDC12, MRPL34, RIOK2, ARF4, KCNMB4, MSMO1, PSMG2, CDCA8, CDH6, PUS7, ACP1, SSB, ANAPC13, CENPF, GLRX3, PRRC1, NUP54, PRELID1, DEPDC1, PROS1, TFAM, GLUD1
